BRD-K77182083
Homo sapiens, Harmonizome dataset LINCS L1000 CMAP Chemical Perturbation Consensus Signatures

Set type: small molecule perturbation
Association: gene-small molecule associations by differential expression of gene following small molecule perturbation
Measurement: gene expression by L1000 assay

Increased expression (10):
- CROCCP3 (CROCC pseudogene 3)
- NOD1 (nucleotide binding oligomerization domain containing 1)
- DFFA (DNA fragmentation factor subunit alpha)
- RUSC1 (RUN and SH3 domain containing 1)
- ABCD4 (ATP binding cassette subfamily D member 4)
- RHOBTB2 (Rho related BTB domain containing 2)
- SGSH (N-sulfoglucosamine sulfohydrolase)
- GDAP1 (ganglioside induced differentiation associated protein 1)
- CSTF2 (cleavage stimulation factor subunit 2)
- DENND2A (DENN domain containing 2A)

Decreased expression (16):
- POLR2I (RNA polymerase II subunit I)
- COX6B1 (cytochrome c oxidase subunit 6B1)
- NNT (nicotinamide nucleotide transhydrogenase)
- CAPNS1 (calpain small subunit 1)
- TMEM147 (transmembrane protein 147)
- RBM42 (RNA binding motif protein 42)
- TBCB (tubulin folding cofactor B)
- RYR1 (ryanodine receptor 1)
- GLUD1 (glutamate dehydrogenase 1)
- GPI (glucose-6-phosphate isomerase)
- TOR1AIP1 (torsin 1A interacting protein 1)
- SHOX (SHOX homeobox)
- GSR (glutathione-disulfide reductase)
- CSNK2B (casein kinase 2 beta)
- PLSCR1 (phospholipid scramblase 1)
- LNPEP (leucyl and cystinyl aminopeptidase)
